APIP
Homo sapiens, Harmonizome dataset CM4AI KOLF21J CRISPRi Gene Perturbation Atlas

APAF1 interacting protein. APIP is an APAF1 (MIM 602233)-interacting protein that acts as a negative regulator of ischemic/hypoxic injury (Cho et al., 2004 [PubMed 15262985]).[supplied by OMIM, Dec 2008] (NCBI Entrez Gene Database, 51074)

Set type: gene perturbation
Association: gene-gene perturbation associations by differential expression of gene A following perturbation of gene B
Measurement: gene expression by RNA-seq

Increased expression (212):
TAS2R5, DAPP1, FETUB, DIRAS2, FBLN7, RET, GUCY2D, C1orf141, UBA7, KHDC3L, SH2D7, FDX1, LAPTM5, CEMP1, NPAP1, MS4A4A, NPPC, ALOX15, ASPDH, MUC6, RASSF10, YY2, LRRIQ4, S100A1, LEP,
SGCG, RNASE1, HRG, SOST, TWIST1, IRX4, MS4A12, MROH2A, PLA2G10, THEMIS, GNRHR, CRYGN, SLC37A2, TAS2R19, MPL, MRC1, CPLX1, TCEAL2, GSTT2, OXER1, P2RY6, LIPT2-AS1, MT3, MYH7, HTRA4,
RHCE, DNAAF1, PKD2L1, ADRB3, WDR64, TSPAN1, GOLGA6L7, PHF24, SYT15B, C20orf204, CFAP276, H1-8, GARIN1A, TAFA3, RTL9, CPHXL2, ANGPTL8, GCSAM, GATA5, TUBA4B, TACSTD2, TMCO2, C10orf67, ANXA13, CHRD,
GDA, SLC35D3, HHEX, LBHD1, SLC9A2, C1QL3, LTK, MOV10L1, GDF9, PNPLA1, TIMD4, TSPO2, EXOC3L1, SLC12A3, MYOT, GUCA1C, TREH, COX7B2, SPATA45, LYL1, ISL2, TTC16, FAM135B, SPATA9, TBX1,
IFITM5, BAHCC1, CDHR5, LCN2, FAM177B, AKNAD1, GPR149, C2CD4A, PCDHGA4, PCDHGA2, TAPBPL, SMIM17, ACSBG2, IGIP, GSTZ1, PLA2G2C, KCNA5, CASQ1, CCNA1, ETV3L, ADRA2A, MSMP, NKX6-2, CPNE8-AS1, GDPD3,
XIRP2, CRHBP, TMEM31, CPXM1, UBXN10, QRFP, TNR, LRTM2, NAT16, FNDC8, CCDC154, GRAP2, NPPA, G0S2, P2RX7, RORC, PDCD1, ABCA13, PSORS1C1, TRAM1L1, NR2E1, MMP3, RNF222, CD8B, CHAD,
CD8A, TCEA3, PGM5, ADRA1D, LY6G5C, NOS2, FOXP3, NOL10, PF4V1, ZNF703, GRIN1, CYP3A43, C9orf40, CCDC194, HSF5, SGSM3, CAV1, UBE2QL1, ACP3, LRRC3, UFC1, TIMM23, TERF2IP, SCN1B, RNF144B,
RPS6KA4, C1QTNF2, TWSG1, RNF38, COQ10A, HDAC1, NSL1, MORN4, ARHGEF17, MALT1, DOCK7, MRPL58, RPS27L, CUL7, PPP1R13B, NCOA1, PPIL6, TRAPPC12, CCNB2, ST6GALNAC5, PI4KB, MYBBP1A, MOCS1, PRICKLE1, ABLIM1,
JADE1, B3GLCT, MEGF10-DT, ZNF480, MRPL54, LNX2, TGFA, FAM76B, ZSCAN29, ITGA2B, TMEM120B, POM121

Decreased expression (132):
CUX2, ACOT6, HGH1, STON2, TMEM145, LRP2BP, UQCRFS1, TMEM154, DOCK1, ARL6IP6, CLN5, SPR, PLPPR4, NAXE, PLA2G3, CCDC33, GTF2H4, HMGCS1, PHKG2, SIRPA, CPT1B, ACOT8, SMAGP, PZP, OTOG,
DTX2, LRFN3, NKAP, DST, RNF213, SHISA9, POLR1A, NEK2, PDK1, KHNYN, ANKRD27, GABRA4, NEU4, KCNRG, MS4A15, SIM1, DDC, SLC44A4, NPSR1, OR2AG2, ADPRHL1, TCF24, SP140, PCDHB14, PRR4,
ABCC2, FGF23, CCK, PCDHGC3, FBXO24, KCNT1, SLC25A45, CFAP54, ARHGEF25, SHOX2, SHISA3, UAP1L1, SHBG, SNX31, CDH15, FBP1, SMG6, CERS3, HHAT, FOXP2, IL32, SSC5D, INCA1, CD200R1, NLRP7,
SLC17A6, CD38, NPM2, TMEM41B, SYNDIG1L, ZNF865, RUMY2, ZNF324, HIGD1A, ICAM3, PPP1R3F, TTC39C, KCNB2, POLQ, HHIP, TPM4, HMGN5, SLC39A1, ELN, TNRC18, GPC2, DHFR2, PCLAF, SCUBE1, ONECUT2,
IKZF3, CUX1, MRPL4, EIF3H, PTPN5, BTN3A1, THSD7B, TMOD1, HNRNPH1, EIF1, ADORA2A, SLC22A23, GPR39, NEURL4, PATJ, ANKRD49, TSTD1, APEX2, CMC2, MCM5, TLCD3A, RUBCN, FAM50B, CFAP161, H2BC12,
PDP1, ANAPC5, PCBD1, LOC107985101, PANK2, PDE9A, CHMP7
